CPC008 HT29 6H-BRD-K59470558-10.0
Homo sapiens, Enrichr library LINCS L1000 Chem Pert

Set type: genes differentially expressed after treatment with a drug or compound
Resource: https://clue.io/

Up-regulated or higher (58):
AAK1, ABR, ACOX3, ACTG1, AKR1C2, ARTN, AVP, BAX, BIRC2, BSPRY, CALM1, CAPN9, CAPZB, CBLL1, CCDC144A, CCHCR1, CCNA2, CCNL1, CFH, CFTR, CHD5, CHRNA2, CLEC16A, CRH, CRISP1,
DAG1, DHRS12, DICER1, DNMT3L, DST, DYNLT3, EMILIN1, FAM182B, FBXL6, FLNA, FRMPD1, GBE1, GNAI2, GNL3L, GPER1, GRK6, GUCY1B1, HADHB, HSP90B1, HSPH1, IGHM, LAMA3, NREP, PLS1, POLG2,
PTPN21, RETREG2, RNH1, RUFY3, STK10, TIPARP, ULK2, ZNF586

Down-regulated or lower (33):
- AGFG2 (ArfGAP with FG repeats 2)
- AIP (AHR interacting HSP90 co-chaperone)
- ARSJ (arylsulfatase family member J)
- ASGR1 (asialoglycoprotein receptor 1)
- AURKA (aurora kinase A)
- BAHCC1 (BAH domain and coiled-coil containing 1)
- BBIP1 (BBSome interacting protein 1)
- BECN1 (beclin 1)
- CABIN1 (calcineurin binding protein 1)
- CCNH (cyclin H)
- CDK5RAP3 (CDK5 regulatory subunit associated protein 3)
- CDX1 (caudal type homeobox 1)
- CR2 (complement C3d receptor 2)
- DAXX (death domain associated protein)
- DBH (dopamine beta-hydroxylase)
- EED (embryonic ectoderm development)
- FAM234B (family with sequence similarity 234 member B)
- FBXO28 (F-box protein 28)
- FKBP4 (FKBP prolyl isomerase 4)
- GRAMD4 (GRAM domain containing 4)
- IDH2 (isocitrate dehydrogenase (NADP(+)) 2)
- IFNA2 (interferon alpha 2)
- KERA (keratocan)
- KXD1 (KxDL motif containing 1)
- LPGAT1 (lysophosphatidylglycerol acyltransferase 1)
- NR4A2 (nuclear receptor subfamily 4 group A member 2)
- SH3BP5 (SH3 domain binding protein 5)
- SMNDC1 (survival motor neuron domain containing 1)
- TUBB6 (tubulin beta 6 class V)
- ZSCAN12 (zinc finger and SCAN domain containing 12)
- ZSCAN16 (zinc finger and SCAN domain containing 16)
- ZYX (zyxin)
- ZZEF1 (zinc finger ZZ-type and EF-hand domain containing 1)
